hydroflumethiazide-7259
Homo sapiens, Harmonizome dataset CMAP Signatures of Differentially Expressed Genes for Small Molecules

Set type: small molecule perturbation
Association: gene-small molecule associations by differential expression of gene following small molecule perturbation
Measurement: gene expression by microarray

Increased expression (99):
ABCB8, AKR1C2, ANKMY1, BAX, BCL11A, BEX4, BRD4, BTN3A3, C10orf88, CATSPERZ, CBFA2T2, CDC25C, CDKN2D, CEP68, CLUHP3, CNPPD1, CNTNAP2, COL6A1, COX15, CYP2E1, DNAJC28, DNAJC8, EFEMP2, ERGIC3, ESR1,
F11R, FBN2, FLJ11292, GABARAPL1, GABPB1-IT1, GALK2, GNAZ, GRK2, IDH2, IL15RA, INCENP, INO80B, INPP5B, KLK10, KRIT1, MAP2K2, MED16, MITF, MMP13, MYO1F, NCOR2, NEK3, NFKB2, NNMT, NOVA1,
NRP1, NUMA1, NUP62CL, OR7E47P, PAIP2B, PARP3, PCOLCE, PEX7, POLL, POMT2, PPIL2, RAB29, RAD52, RGS12, SCN1B, SERPINA1, SERPINB2, SERTAD3, SETD6, SHMT1, SLC12A9, SLC26A6, SMARCD3, SPP1, SRPX2,
SS18, STK16, SULT1A1, SURF1, TEAD3, TESK2, THAP3, TLE4, TMC5, TMEM212, TOX, TRIM23, TRIO, TRMT2A, TXNRD2, VARS1, WNT16, YTHDC2, ZBTB22, ZCWPW1, ZEB1, ZFYVE9, ZNF224, ZNF84

Decreased expression (98):
ACTG2 AP1AR AP1B1 AP3M2 ARHGAP45 BCAS3 BIRC3 C1R C8ORF60 CFD CLSPN CSRNP3 CYP26B1 DDX60 DET1 DHRS11 DLL3 DRC8 DTWD1 DYNC1I1 DYSF EN1 EVL FSTL3 FXN
GJC1 GLCE GNB1L GRPR GTF3C5 HSPB8 ITGB2 JMJD4 JUNB KATNIP KCTD20 KPTN KRT4 LINC00339 MINDY3 MTMR11 MTRF1 NAG18 NDE1 NECAP2 OCLN OTUB2 PACS1 PALMD PAM16
PARD6A PDLIM2 PHKG2 PIP5K1C POLR1B PRKAB2 PTCD2 RAB11B RPL23AP32 RPS6KA4 SDF2 SESN1 SH3BGR SIAH2 SLC12A8 SLC17A5 SLC25A10 SLC29A3 SMG1 SNAPC2 SP140L SPEG ST6GALNAC2 STEEP1 STIM1
SUGCT TBC1D19 TESPA1 TMEM177 TMEM268 TOMM40 TRAF6 TRAIP TRAPPC14 TRIM52 TRPM2 TSPYL2 TUBA3C USP27X WDR18 XPA XPC ZNF669 ZNF696 ZNF770 ZNF816 ZNF862 ZSCAN31
